Set: Nf-Kb Act Ensure Precision GSE88791 1
Species: Mus musculus
Database: Enrichr library RNAseq Automatic GEO Signatures Mouse
Study: GSE88791
Set type: genes differentially expressed between conditions of a GEO RNA-seq study

Up-regulated or higher (250):
Hipk2, Nlrp1a, Gpc1, Tmem40, H2-DMa, Ltb4r1, Farp1, Prss34, Itgb3, Syde1, Efemp2, Pdlim1, Enah, Tm4sf19, Gstp2, Col23a1, Pakap, Cavin2, Col5a1, Mpl, Cdh11, Plxna4, Fads2, Fndc7, Ctsg,
Tead1, Rhov, Il1rl2, Nudt15, Lrrc32, Clu, Mfge8, H2-DMb2, Dennd2a, Mmp12, Fhl1, Nudt9, Tmem181b-ps, Cd22, Prdm1, Penk, Col2a1, Gm6793, Tpm3-rs7, Adgrf5, Capn11, Tnfrsf4, E030037K01Rik, Cxcl14, Rbfox2,
B9d1, P4ha2, Myof, Bcl7c, Tpm2, Gimap4, Itga2b, Hnrnph3, Serping1, Vav3, Col5a2, Mrps21, Ctsk, Asprv1, Selenom, Amd2, Lpp, Gp5, Lurap1l, Tmem129, Chmp7, Efcab7, Cdk15, Ecm1, Rps27rt,
Timp3, Gm8425, Gm10306, Gm5913, Ppp1r36dn, Tagln, Wfs1, Gm28041, Cyp26b1, Dhrs9, Ctss, Col1a2, Prg2, Lipn, Folr2, Ccr5, Loxl3, Gm13394, Gm9830, Ceacam19, Dok2, Hbegf, Kctd17, Cavin1, Slc22a15,
Sh2d1b2, Tbrg1, Serpinf1, Dnaaf3, Tmod4, Ptpn3, Cd74, Tprkb, Mcf2l, Gm21981, GM42742, Gm12693, Exd1, Ccdc80, Nrgn, Orc6, Zmpste24, Tmem51, Rab27b, Gdf3, Nedd4, Dynlt1c, Rgsl1, Col6a2, Rpl19-ps11,
Cd226, Col18a1, Itgax, Bola2, Igfbp7, Slc22a4, Fam169b, Cep85, Adgrg1, Alox12, Mast1, Sfxn5, Numb, Bicc1, Lyrm7, Fosl1, Fkbp10, Gp6, Gp9, Gfod1, Armcx1, H2-Ab1, Samd14, 7530416G11Rik, St8sia1,
Txnl4a, Ppbp, Ccnb2-ps, Aldh1a1, Esam, Cbln3, Sparc, H2-Aa, Mtss2, Cyp1b1, Ddit4, Ankrd42, Rbm15, Fgd6, Sema6c, Miga1, Chchd1, Clec1b, Dynlt1b, F7, Tesc, Col1a1, Gm10645, Gm7582, Gm9726,
Jagn1, Pcdhgb4, Ccr1, Myrf, Mocos, Selenbp2, Zcchc24, Nfe2, Rps3a2, Ccn2, Thbs2, RP24-447D19.3, Rsph3a, Fat1, Glrb, Mmp19, H4c18, Gm1818, Col12a1, Pdk4, Cd276, Serpinh1, Ccl6, Cnbd2, Ccn1,
Bgn, Snca, Gm8741, Aebp1, Ctsl, Trmt112-ps2, Tgfbi, Slco2a1, Clcn1, Rab11fip5, Phf21b, Synpo, Dab2, Syt13, Gata1, Ptges3-ps, Col3a1, Ccdc138, Prkcz, Mkrn1, Sap30l, Gm20683, Sdc1, Zfp354a, Serpine2,
Gm3200, Pik3r3, Gm17383, Fn1, Kdm6b, H2-Eb1, Anxa2r1, Gm7008, Eef1a2, Irag1, Col8a1, Oma1, Chd9, Calr3, Rpl17-ps5, Amotl2, Angpt2, Tnni3, Ebf1, Vsig8, Gata2, Niban2, Dusp18, Tmem265, Htra3

Down-regulated or lower (249):
Ctu1, Far2, Gm28661, Rps13-ps1, Gpn1, Fbl-ps2, Gm16042, Srsf11, Pira2, Mgat1, Sqle, Gm2810, Cd5l, Gm9625, Msto1, Thoc7, Cstf3, Gm4735, Prpf39, Mid1, Csnk2a1-ps3, mt-Nd3, Rps2-ps10, Mid1-ps1, Appl1,
Gm6180, Gm16867, Rtl8c, Gapdh-ps16, Otub2, Nptxr, Atp5mj, Amd-ps3, 5830417I10Rik, Tmem38b, Sub1, Pdcd5-ps, Fcna, Rpl10a-ps1, Sephs2, Nes, Gm6421, RP24-77E13.10, Hcn2, Nutf2, Gm6767, Slc36a1, Tlr2, Gm15710, Cdc16,
Ddx55, Cd59a, Thg1l, Zfp62, Uchl1, Sez6l2, Odad1, Insl3, Ppp3cb, Rpl9-ps7, Actr3-ps, G3bp1, Rpl13a-ps1, Zfp1003, Rpl31-ps8, Arhgap26, Igf2, Gm37988, Rnf215, Stat4, Gm14387, Scnm1, Tbc1d9b, Hps3, Pacsin3,
Chmp4c, Pdlim4, Gm14434, Cbarp, mt-Nd6, Gm4034, BC049352, Slc1a3, Rpl6l, Plvap, Pagr1a, Gm10052, Tmem88, Nptx1, Epb41l3, Arhgap32, Pdcd2, Nsmce2, Rrn3, Pes1, Zfp777, Garin5a, Odad4, Gm2026, Msh5,
Erdr1x, Hif1an, Tuft1, Gdf9, Stx1a, Gm4540, Pard6a, Rae1, Creb3l4, Egfl7, Dusp8, Trmt112, Dysf, Tmem230, Zfta, GM14548, Slc24a5, Rpl10-ps3, Gm7336, Nmd3, Scoc, Mylpf, Cd59b, Atox1, Gm6158,
Gm28035, Gm4724, Pus7l, Ptcd3, Cep70, Gm13370, Tkfc, Gm44911, Rab38, Mest, Plekha7, Gm10232, Akap3, Gm10693, Gm28778, Rhbdl1, Pprc1, Pag1, Vsig4, Gm12751, Arl5b, Gm5559, Gm12174, Yy2, Tm4sf5,
Wdr73, Aldh18a1, Klk1b11, AC132444.1, Mrps24, Ddx18, Ugt1a6b, Cmah, Gm17084, Nrm, Slco6c1, Pgam2, Gm21370, Bmal1, 6030458C11Rik, Inka1, Slc18b1, Cyp51, Zfp85, Gm3362, Fam221b, Gm10123, GM21860, Tom1l1, Morn2,
Mme, Hps4, Bbc3, Gm2011, Arfip1, St8sia6, Vsig10l, Egr1, Gm8276, Idi1-ps1, Hacd1, Rbm8a2, Xtbd1, Uxt, Adam33, Kcna2, Cd46, Gm5776, Gm6750, Klf2, Hook3, Pde8b, Gm10177, Qsox1, Lsp1,
Ccdc17, Gm21748, Cfap74, Rpa2, Ssx2ip, Dpf1, Gm13722, Synb, Ninl, Snapin, Rcsd1, Dynlt1-ps1, Pam16l, Sun2, Fzd5, Asns, Rps12, Gm15429, Lipo2, Gm26558, Gm7935, Gon4l, Ogdh, Slc14a1, Gm10240,
Zbed6, Slc43a3, Actg-ps1, Lysmd1, Pigl, Ptp4a3, Rab11b-ps2, Ubox5, Nop10, Rps18-ps5, Itga8, Ttll3, Crybg3, Zfp950, Pttg1, Tfb1m, Pde7a, Zbtb48, Zfp582, Gm4366, Wdr74, Swap70, Cwf19l1, Itgad
